Organism: Homo sapiens
Source: Harmonizome dataset NIBR DRUG-seq U2OS MoA Box Gene Expression Profiles
Set type: drug perturbation
Association: gene-drug perturbation associations by differential expression of gene following drug perturbation
Measurement: gene expression by RNA-seq

Increased expression (10):
- RHOG (ras homolog family member G)
- STOML2 (stomatin like 2)
- MRPS11 (mitochondrial ribosomal protein S11)
- UBC (ubiquitin C)
- COX4I1 (cytochrome c oxidase subunit 4I1)
- APEH (acylaminoacyl-peptide hydrolase)
- RPL18A (ribosomal protein L18a)
- PPDPF (pancreatic progenitor cell differentiation and proliferation factor)
- GAPDH (glyceraldehyde-3-phosphate dehydrogenase)
- TUBB4B (tubulin beta 4B class IVb)

Decreased expression (2):
ELAVL1, SLC39A13

Gene list: BD-10-ZH17_0.1uM
Dose=0.1uM, 2-[3-[[(2R)-2-(4,5-diphenyl-1,3-oxazol-2-yl)pyrrolidin-1-yl]methyl]phenoxy]acetic acid, Prostanoid IP Agonists targeting PTGIR (Novartis, 10139047)
Link: https://pubchem.ncbi.nlm.nih.gov/compound/10139047
